# CPC006 HT29 6H-pf 750-80.0

Organism: Homo sapiens
Source: Enrichr library LINCS L1000 Chem Pert
Set type: genes differentially expressed after treatment with a drug or compound
Resource: https://clue.io/

Up-regulated or higher (33):
ADH5, ASRGL1, ATP9A, BATF, BCR, C2CD5, CACYBP, CCL25, CDC14A, CDH3, CPNE6, DSG2, EDA, EPN2, JUN, NAXD, NOTCH1, PLS1, POLR1HASP, PRY, TRIM13, ZNF839, ZNF84, ZNF93, ZNHIT1,
ZNRF4, ZP2, ZPBP, ZRSR2, ZSCAN12, ZSCAN16, ZYX, ZZEF1

Down-regulated or lower (5):
ARHGAP33, ARHGAP35, EN1, NOS3, NTRK2
